PHYHIP
Homo sapiens, Harmonizome dataset CM4AI KOLF21J CRISPRi Gene Perturbation Atlas

phytanoyl-CoA 2-hydroxylase interacting protein.  (NCBI Entrez Gene Database, 9796)

Set type: gene perturbation
Association: gene-gene perturbation associations by differential expression of gene A following perturbation of gene B
Measurement: gene expression by RNA-seq

Increased expression (202):
SDS, LEF1, IL17C, TP63, MUC6, KCNG2, BAHCC1, LYL1, PGLYRP1, MAFB, APOB, HRG, DDX47, NACA2, EOLA1, CCN6, WNT3A, CHRNB2, PCDHB8, CA7, CYP2E1, SPINK4, VWA5B2, WDR87, USP26,
USP24, FOLR1, GPR75, GPR4, APLN, CDKN2B, ATOH8, ATOH7, MPL, GALR3, MAGIX, STK31, EPHB3, METTL21C, TTLL2, GMFG, TDRD9, LRRC56, UCP3, TNFSF13, ADAD2, ARSF, RFPL2, ANKRD34A, HAS1,
SULT1A2, KLHL35, C1orf202, TRPC7, RHCG, GIPR, PROC, GRAP, GPR37L1, LY6K, CCDC42, YPEL4, RAG2, SMIM43, ACP7, TAMALIN, VEGFD, FAM237B, KYAT1, MISP3, IRAG2, ZC3H11C, UGT2A1, PMP22, ZSWIM3,
THPO, ITK, CLDN5, CCDC17, PTPRQ, ACOT1, OR2A1, CYP3A7, CXCL14, LGSN, PLEK2, TAS1R1, STARD6, VCX3A, OVOL1, GJD2, NPNT, KLF17, TBC1D21, SLC7A9, HUS1B, COX6A2, PCDH17, CCDC73, FAM135B,
EPHA10, CALR3, KLF1, CYP1A1, AQP5, CMTM2, SPTBN5, MAGEA2B, KCNK2, SOWAHD, SUPT20HL1, CST1, TESPA1, SLC4A1, CRYBA1, GPR146, PCDHAC1, GPRC6A, PCDH20, LRRN4, TTC22, C22orf31, ZPBP, C1orf105, FLRT3,
PSG1, ZGLP1, LSMEM1, WNK3, B4GALNT1, INSM1, GOLGA8R, ATP10B, HIGD2B, GJC2, SYTL4, RDH16, LRRC38, LY6G5C, ALLC, PLA2G2A, GHRH, SLX1B, ANGPTL3, ANGPTL5, SDSL, ATP6V1C1, ICAM5, INPP5J, ASAH2,
CD38, UTS2B, ALOX5AP, SLX1A, MMP12, LPAR5, DDX4, MSANTD1, CD36, APOL4, FGF16, R3HDML, CERCAM, ACSM6, PI15, CLDN19, H2AC12, INPP5A, BCL2L10, TP53TG5, C4orf50, PPIB, CEP162, SEMA3B, SBSPON,
FAM131A, SGK3, RBM23, HTT, FAM204A, MRPL28, LITAF, TRAF4, GPC5, MZT1, SEC16A, ANKRD40, ARHGAP24, CSF1, H2BC1, SLC22A1, ZNF394, LMTK2, MAP1S, DCTD, RECQL, GIGYF2, MMADHC, POLR2A, FAAH2,
CDR2, PRDX2

Decreased expression (88):
- PRIMA1 (proline rich membrane anchor 1)
- IFI16 (interferon gamma inducible protein 16)
- CCDC160 (coiled-coil domain containing 160)
- ZNF837 (zinc finger protein 837)
- CHMP4A (charged multivesicular body protein 4A)
- CYTIP (cytohesin 1 interacting protein)
- STBD1 (starch binding domain 1)
- APCDD1 (APC down-regulated 1)
- IDUA (alpha-L-iduronidase)
- ADAT3 (adenosine deaminase tRNA specific 3)
- DTNB (dystrobrevin beta)
- SPX (spexin hormone)
- MIXL1 (Mix paired-like homeobox)
- PKD1L1 (polycystin 1 like 1, transient receptor potential channel interacting)
- TPH2 (tryptophan hydroxylase 2)
- PSD4 (pleckstrin and Sec7 domain containing 4)
- CHP2 (calcineurin like EF-hand protein 2)
- SMG6 (SMG6 nonsense mediated mRNA decay factor)
- RGPD1 (RANBP2 like and GRIP domain containing 1)
- CEP19 (centrosomal protein 19)
- ZNF71 (zinc finger protein 71)
- SRPK2 (SRSF protein kinase 2)
- ABO (ABO, alpha 1-3-N-acetylgalactosaminyltransferase and alpha 1-3-galactosyltransferase)
- PARVG (parvin gamma)
- POU2F3 (POU class 2 homeobox 3)
- ZFP3 (ZFP3 zinc finger protein)
- SLC12A5 (solute carrier family 12 member 5)
- ACP2 (acid phosphatase 2, lysosomal)
- PCDHB15 (protocadherin beta 15)
- TAS2R30 (taste 2 receptor member 30)
- TMEM144 (transmembrane protein 144)
- LURAP1L (leucine rich adaptor protein 1 like)
- HES4 (hes family bHLH transcription factor 4)
- MID2 (midline 2)
- PGAP4 (post-GPI attachment to proteins GalNAc transferase 4)
- SFN (stratifin)
- GDPGP1 (GDP-D-glucose phosphorylase 1)
- FERMT3 (FERM domain containing kindlin 3)
- ZNF750 (zinc finger protein 750)
- SLC9B1 (solute carrier family 9 member B1)
- ZYG11B (zyg-11 family member B, cell cycle regulator)
- C6orf136 (chromosome 6 open reading frame 136)
- TTC19 (tetratricopeptide repeat domain 19)
- ZCCHC18 (zinc finger CCHC-type containing 18)
- TUBA8 (tubulin alpha 8)
- RNF112 (ring finger protein 112)
- SHOX (SHOX homeobox)
- LAYN (layilin)
- NICN1 (nicolin 1, tubulin polyglutamylase complex subunit)
- COL28A1 (collagen type XXVIII alpha 1 chain)
- SEZ6L (seizure related 6 homolog like)
- LIF (LIF interleukin 6 family cytokine)
- SMKR1 (small lysine rich protein 1)
- SCARF1 (scavenger receptor class F member 1)
- LPCAT3 (lysophosphatidylcholine acyltransferase 3)
- CTNNA1 (catenin alpha 1)
- PDLIM4 (PDZ and LIM domain 4)
- MROH8 (maestro heat like repeat family member 8)
- ONECUT2 (one cut homeobox 2)
- PNMA2 (PNMA family member 2)
- GALNT17 (polypeptide N-acetylgalactosaminyltransferase 17)
- METTL9 (methyltransferase 9, His-X-His N1(pi)-histidine)
- RASGRF2 (Ras protein specific guanine nucleotide releasing factor 2)
- NTHL1 (nth like DNA glycosylase 1)
- LUC7L (LUC7 like)
- SCRN3 (secernin 3)
- ALDH1L1 (aldehyde dehydrogenase 1 family member L1)
- UFL1 (UFM1 specific ligase 1)
- SMIM10 (small integral membrane protein 10)
- ALOX12 (arachidonate 12-lipoxygenase, 12S type)
- TNPO3 (transportin 3)
- ADSS1 (adenylosuccinate synthase 1)
- CHST3 (carbohydrate sulfotransferase 3)
- ATP8B2 (ATPase phospholipid transporting 8B2)
- STAT5B (signal transducer and activator of transcription 5B)
- ODAD3 (outer dynein arm docking complex subunit 3)
- PCSK1N (proprotein convertase subtilisin/kexin type 1 inhibitor)
- MARCHF11 (membrane associated ring-CH-type finger 11)
- CCDC22 (CCC complex scaffolding subunit CCDC22)
- CCDC112 (coiled-coil domain containing 112)
- IDH3B (isocitrate dehydrogenase (NAD(+)) 3 non-catalytic subunit beta)
- ST7L (suppression of tumorigenicity 7 like)
- SCO2 (synthesis of cytochrome C oxidase 2)
- SLC25A21 (solute carrier family 25 member 21)
- GON7 (GON7 subunit of KEOPS complex)
- SECISBP2 (SECIS binding protein 2)
- L3MBTL4 (L3MBTL histone methyl-lysine binding protein 4)
- APOE (apolipoprotein E)
